Set: CPC006 VCAP 24H-BRD-K17140735-11.1
Species: Homo sapiens
Database: Enrichr library LINCS L1000 Chem Pert
Set type: genes differentially expressed after treatment with a drug or compound
Resource: https://clue.io/

Up-regulated or higher (74):
NAXD, TGFB2, ZNF512B, ALMS1, CBLL1, ABCC3, CDHR1, KCNJ5, PPFIBP2, CDC45, ACBD3, CHRDL1, LOXL1, IL6, FLNA, CLCNKB, OAT, ARHGAP28, APOE, CA12, AKR1C2, DLGAP4, DSG2, DLGAP1, GHR,
EP400, ADH5, CRISP3, CLTA, SPDL1, CRISP1, GNB5, ACSF2, CACYBP, CLCN7, JUN, ABL1, SASH3, DNAJC9, AKR1C3, GFPT2, C6orf47, RPAIN, BATF, BAX, SPP1, CDC20, DCAF11, AKT1, ITGBL1,
CDK2, CEP72, ADCY9, SYK, EPRS1, ITPR1, KRT84, FLT1, ESR2, CFAP45, CLPX, DNMT3L, STX1A, AURKA, CIZ1, GPR12, CBFA2T2, GMNN, CDKN2D, PPIA, FERMT2, MSH6, ULK2, NOTCH1

Down-regulated or lower (61):
- ACADL (acyl-CoA dehydrogenase long chain)
- AFF1 (ALF transcription elongation factor 1)
- AGK (acylglycerol kinase)
- ANKRD27 (ankyrin repeat domain 27)
- ANKRD36BP2 (ankyrin repeat domain 36B pseudogene 2)
- APAF1 (apoptotic peptidase activating factor 1)
- ARMC8 (armadillo repeat containing 8)
- ASB1 (ankyrin repeat and SOCS box containing 1)
- ATP2C1 (ATPase secretory pathway Ca2+ transporting 1)
- ATP5MJ (ATP synthase membrane subunit j)
- ATP9A (ATPase phospholipid transporting 9A)
- BAD (BCL2 associated agonist of cell death)
- BCAR3 (BCAR3 adaptor protein, NSP family member)
- BECN1 (beclin 1)
- BHMT2 (betaine--homocysteine S-methyltransferase 2)
- BMP5 (bone morphogenetic protein 5)
- BTN3A1 (butyrophilin subfamily 3 member A1)
- C2CD2 (C2 calcium dependent domain containing 2)
- CD47 (CD47 molecule)
- CD68 (CD68 molecule)
- CD84 (CD84 molecule)
- CD86 (CD86 molecule)
- CLDN9 (claudin 9)
- COL11A2 (collagen type XI alpha 2 chain)
- COL5A1 (collagen type V alpha 1 chain)
- DAXX (death domain associated protein)
- DDX19A (DEAD-box helicase 19A)
- DEGS1 (delta 4-desaturase, sphingolipid 1)
- DENR (density regulated re-initiation and release factor)
- DICER1 (dicer 1, ribonuclease III)
- ELMO1 (engulfment and cell motility 1)
- FERMT2 (FERM domain containing kindlin 2)
- FRAT1 (FRAT regulator of Wnt signaling pathway 1)
- FRAT2 (FRAT regulator of Wnt signaling pathway 2)
- GFI1B (growth factor independent 1B transcriptional repressor)
- GPATCH3 (G-patch domain containing 3)
- GRK3 (G protein-coupled receptor kinase 3)
- GSTA1 (glutathione S-transferase alpha 1)
- GUCA2B (guanylate cyclase activator 2B)
- HAMP (hepcidin antimicrobial peptide)
- HMGCR (3-hydroxy-3-methylglutaryl-CoA reductase)
- HROB (homologous recombination factor with OB-fold)
- HSPG2 (heparan sulfate proteoglycan 2)
- INKA2 (inka box actin regulator 2)
- ITGB5 (integrin subunit beta 5)
- LRP10 (LDL receptor related protein 10)
- LSR (lipolysis stimulated lipoprotein receptor)
- LYRM1 (LYR motif containing 1)
- MYL9 (myosin light chain 9)
- NOLC1 (nucleolar and coiled-body phosphoprotein 1)
- NUS1P3 (NUS1 pseudogene 3)
- ODR4 (odr-4 GPCR localization factor homolog)
- OXCT1 (3-oxoacid CoA-transferase 1)
- P4HA2 (prolyl 4-hydroxylase subunit alpha 2)
- PRKCD (protein kinase C delta)
- PSME2 (proteasome activator subunit 2)
- RECK (reversion inducing cysteine rich protein with kazal motifs)
- RPN1 (ribophorin I)
- STAT5B (signal transducer and activator of transcription 5B)
- SZRD1 (SUZ RNA binding domain containing 1)
- TFDP1 (transcription factor Dp-1)
